Silenced gene: C3orf80
Species: Homo sapiens
Database: CM4AI KOLF21J CRISPRi Gene Perturbation Atlas, Harmonizome

Up-regulated genes (243):
DDIT4L C1orf232 FUNDC1 MT2A KIAA1755 CEACAM16 C1orf105 RPL39 CLEC19A AEN GALNT15 SEC23B CTAGE9 PRR4 SKOR2 SIM2 LDHAL6B THBD KCNA6 SAG CALHM3 C2CD4A RRP15 STEAP4 IZUMO1
PPP4R3C GNAI1 SLC4A1 R3HDML IRAG2 MYADM TMEM201 TEX13C OR5H2 DEFB109B LYRM1 ARMC10 SCML4 ZNF256 GALP PTCHD1 DUOXA1 FBXL16 MANBA DLK2 FYB1 CEBPZ NRSN1 SLC34A3 TNFSF13
DEFB123 VMO1 CDH19 DEFB131B TMPRSS12 FGL2 PRR35 IL12A GJA3 KCNS1 ABCA2 TAT KLK5 NMNAT1 CD160 NPC1L1 CIMIP7 EGR1 CFHR4 ZFP92 C17orf113 ZNF541 SLC37A2 CCDC102B IFNK
RIIAD1 SIGLEC9 USH1G PDIA2 ENPP7 MRPS24 JUND IZUMO3 GARIN6 PRKAR2B ABL2 TDRD6 LY6L SPINT3 GSTM5 MAP10 CLCN5 GSTT2 CD2AP FITM1 MT1A SLC38A3 COX6A2 C5 MED1
AMER2 ACTR3C FRK GFI1 PPP1R2B CCDC78 EAF1 LOXL4 SLC46A3 FABP2 HBG2 POLR1C MZT1 NHERF4 NCR3LG1 OR52H1 YDJC MAGEB17 LY96 TMPRSS4 ZNF831 TTC36 SLC7A4 AVPR1B ZNF892
MGAM CLEC20A GUCY1A1 MS4A6E SCNN1G PRF1 SPOCD1 AMIGO3 BIRC5 PLA2G4B SLC17A3 PCARE GCOM1 PPP6R1 CD48 IRF8 CACNG6 SLC2A9 ALDH3B2 BATF2 SDR9C7 ELOB ENPP4 PMP2 FATE1
TBPL2 CLIP4 TOX3 PCDHGB2 LIM2 NPBWR1 RPH3AL HHLA2 NLGN3 NECTIN2 PCDHGB1 PRG2 LSMEM2 CCDC42 CDH22 HSD3B1 LIPJ LAMB2 LRRK1 CRIP1 TYRP1 NAT10 APEX1 GLP2R C10orf53
FAM131C SYNE4 SLC39A2 NIPSNAP1 PROS1 MUSK PRR15L CIRSR DNASE1L3 KICS2 COQ10B DAPP1 SAMD9 SH3TC2 TCP11X2 FGF21 SPATS1 MPL CRX MOV10L1 CCDC9B TRIM50 RHOJ MATCAP2 GCSAM
SLC7A5 AQP9 HBA1 LTK EDDM3A RPS28 SYTL4 PSORS1C2 SERPINI1 CDKN2A TNFRSF9 ADGB SPDYE6 FGF7 CCDC83 CXCR6 KMT5A H2BC17 FGF16 REN CCR4 PTGDR MOB3A ETF1 TYROBP
ELOVL3 MBOAT4 UQCRH CELF6 ACSL1 EPHA5 TEX48 TMEM191B SLC9C2 MAS1 IKBIP GBP2 ACTMAP RAB25 DRP2 OR10A4 TM2D2 SFTPB
